Set: Frontal Tdp-43 Q331K 5Month GSE99353 1
Species: Mus musculus
Database: Enrichr library RNAseq Automatic GEO Signatures Mouse
Study: GSE99353
Set type: genes differentially expressed between conditions of a GEO RNA-seq study

Up-regulated or higher (250):
4930522L14Rik, 4933416E14Rik, AC244694.1, Ackr1, Actl10, Adam12, Adamts16, Adh1, Adora2b, Agbl3, Aif1l, Aldh9a1, Ano6, Apcdd1, Hap1, Aqp4, Arhgap28, Arhgap6, Arhgef33, Ascl1, Asgr1, Atp4a, Axin2, Bace2, BC067074,
Card19, Carf, Catspere2, Ccdc191, Ccdc78, Ccno, Ccnyl1, Cd59a, Cdhr3, Cecr2, Cep128, Cercam, Ces2b, Cfap53, Chrdl1, Cimip5, Clec5a, Clic1, Cnn2, Col15a1, Col19a1, Col5a1, Col6a1, Colgalt2, Cpne1,
Csgalnact1, Cspg4, Cst7, Ctso, Cxcl5, Cybrd1, Cyp2j6, D2hgdh, Dcst2, Ddah2, Dgki, Dhx37, Dnah1, Dnai4, Elovl2, Eps8l2, Ets1, Exoc3l, Fam117a, Fam184b, Fbxw21, Flad1, Flna, Frmpd2, Fyco1,
Galnt4, Gfra1, Glb1, Glb1l, Glis1, Glis3, Gltp, Glyctk, Gm10108, Gm12080, Gm12903, Gm18609, GM20699, Gm42857, Gm4691, Gm7061, Gm9670, Gmcl1, Gnal, Gp1ba, Gpr26, Gsap, Gtf2ird1, Heg1, Hmcn1,
Hsd11b1, Ing5, Iqcg, Itga2b, Itga4, Itm2a, Kif19a, Kif9, Kirrel3, Klb, Klf8, Klhl5, Kmt2b, L3hypdh, Lacc1, Lats1, Ldlrad3, Lima1, Lmo7, Lmod1, Lrrc32, Lsp1, Ltbp1, Mapk15, Mapkap1,
Mcm6, Me2, Meaf6, Mecr, Med23, Mettl8, Milr1, Mims2, Mmab, Mmp15, Mmut, Mns1, Mroh3, Mroh5, Mtcl2, Mthfsl, Mtss1, Myh15, Myocd, Myzap, Naip1, Neurl2, Nhlrc4, Notch1, Npas4,
Nphp3, Nphs2, Nsl1, Nsun7, Ntsr1, Or52w1, Pard6b, Pcdh15, Pdpn, Plagl2, Pltp, Pou2f1, Prob1, Prrg4, Ptpn13, Pyroxd2, Qtgal, Rai14, Rasgef1c, Rasl12, Rbpjl, Rev3l, Rflnb, Rgp1, Rhobtb1,
Rlbp1, Rnf138rt1, Ror2, Rps6ka1, Rsph1, Rtl9, Ryr3, Saxo2, Saxo6, Scml2, Scube3, Sema3b, Sema5b, Serinc5, Serpinb1a, Sfn, Sfrp1, Sh3d19, Shisa2, Shisa6, Slc13a3, Slc14a1, Slc16a2, Slc20a2, Slc25a35,
Slc29a4, Slc30a10, Slco1a4, Smim40-ps, Smyd3, Sned1, Snx18, Snx29, Spata31f1a, Spata31f1b, Spata31f1d, Spata6, Spmip7, Stpg1, Stxbp2, Synrg, Syt9, Taf1b, Tardbp, Tas1r3, Tbc1d8, Tcp11, Tctn1, Tiam1, Tlcd3a,
Tmem123, Tmt1a3, Tnfrsf22, Togaram2, Lcp1, Tprkb, Tram2, Trim26, Trit1, Tshr, Tspan18, Ttc8, Ubr1, Vldlr, Vps13b, Xkrx, Xpo4, Xrcc3, Xrn2, Zbtb39, Zfp229, Zfp266, Zfp28, Zfp575, Zfp979

Down-regulated or lower (250):
Fam32a, Igfbp4, Lag3, Upp2, Ccdc32, Isca1, Sult1a1, Kazald1, Pigk, Eapp, Usp53, Tnfrsf21, Gm44954, Atg4b, Hax1, Garnl3, Gpatch4, Nek1, Adamtsl5, Rmnd1, Haus2, Slc28a1, Tmem242, Angptl7, BC048546,
Eqtn, Septin5, Matcap2, Whrn, Ociad2, Herpud1, Gad1, Acad8, Gm3055, Gm8024, Myrip, Msrb2, Snw1, Abcc9, Pnpo, Pcdhga11, Rragd, Rpusd1, Nupr1, Nat8f3, Cbarp, Mydgf, Pcp4, Sod2, Zfp444,
Rab4b, Nefh, Pop5, Dtnbp1, Cct8l1, Or2ak4, Gstm7, Arf3, Orai2, Stat6, Evpl, Dexi, P4ha1, Relt, Dus2, Ntmt2, R3hdm1, Syt13, Pals2, GM20499, Gid4, Pitrm1, Eif1b, Akr1c18, Trib3,
Vsnl1, Ankrd55, Ighg2b, Scg5, Ighm, Scn10a, Perm1, Spop, Fbxo2, Cd300c2, Clns1a, Rcan2, Wwp2, Calm1, Abcc5, Abracl, Fgfr1op2, Gls, Phospho1, Rcan1, Bmp2, Crb2, Rfc2, Jaml, Lrrfip1,
Snap25, Sowahb, Rps15a, Spock2, Lrrc38, Lysmd1, Foxr2, Coro2a, Umad1, Mrps23, Wwc1, Wipf2, Casp1, Stoml2, Amn, Ccdc127, Mafb, Wnt10a, Dcbld2, Chlsn, 5730409E04Rik, RP23-354L15.1, Mybpc1, Kcnab2, Fen1,
Maff, Ifrd1, Myo18b, H2-T22, Vcpkmt, Ca5a, Pik3r1, Calm3, Cyp8b1, Bend6, Bcl2l2, Laptm4b, Bag5, Cgrrf1, Has1, Ttc1, Phyh, Slc39a11, Slc25a33, Rnf39, Abhd6, Cdh19, Sparc, Mcmdc2, Lipt1,
Rhox4b, Ifit1bl1, Vgf, Gm6030, Fcrl2, Mmel1, Sfrp5, Etnppl, Ndufs5, Vamp1, Pcdhb5, Lman2, Bfar, Cacng2, Aass, Nhp2, Ptrh2, Psmc5, Afg3l1, Lzts2, Actr1a, Or51e2, Kirrel2, Pex6, Camkk1,
Nfe2l1, Fkbp1a, Nefl, Pir, Mrps27, Kcnn1, Kcnk1, Anxa7, Stau2, Mpp3, Ccdc85a, Rpe65, Smim7, Nos1ap, GM17732, Them6, Usf2, AA986860, Lrrn4cl, Dhcr24, Zfp663, Stx4a, Arpc4, Exog, Cryzl1,
Cenpa, Wwox, Twf2, Dmp1, Plekha3, 2310009B15Rik, Bet1l, Pvalb, Cep41, Irf2, Drc5, Atf5, Tmem50b, Eif3j2, Tmed9, Lrrc49, Fbxo44, Pnck, Ighg2c, Cep19, Ankdd1b, Gart, Flt3, Nrip2, Epdr1,
Spag1, Slc37a4, Pold4, Vti1a, Trim66, Ccs, Rims3, Lnx1, Anapc15, Ankrd23, Tuba4a, Sh2d5, Zmat2, Fam107a, Pygm, Adra1b, Stambpl1, Sfxn3, Kcnj16, Gm21972, Snf8, Anxa6, Cnih4, Dph3, Cryba4
